# CPC006 MCF7 6H-lde225 (nvp-lde225)-10.0

Organism: Homo sapiens
Source: Enrichr library LINCS L1000 Chem Pert
Set type: genes differentially expressed after treatment with a drug or compound
Resource: https://clue.io/

Up-regulated or higher (100):
- PKLR (pyruvate kinase L/R)
- GPATCH8 (G-patch domain containing 8)
- INTS1 (integrator complex subunit 1)
- CAD (carbamoyl-phosphate synthetase 2, aspartate transcarbamylase, and dihydroorotase)
- WSB2 (WD repeat and SOCS box containing 2)
- NUDT18 (nudix hydrolase 18)
- IQSEC3 (IQ motif and Sec7 domain ArfGEF 3)
- PGGT1B (protein geranylgeranyltransferase type I subunit beta)
- KRIT1 (KRIT1 ankyrin repeat containing)
- SOX11 (SRY-box transcription factor 11)
- GSAP (gamma-secretase activating protein)
- PRX (periaxin)
- PPP1R14B (protein phosphatase 1 regulatory inhibitor subunit 14B)
- COPZ1 (coat protein complex I subunit zeta 1)
- NPDC1 (neural proliferation, differentiation and control 1)
- SERPINB13 (serpin family B member 13)
- NPEPL1 (aminopeptidase like 1)
- DBP (D-box binding PAR bZIP transcription factor)
- PIP4K2A (phosphatidylinositol-5-phosphate 4-kinase type 2 alpha)
- PSMD4 (proteasome 26S subunit ubiquitin receptor, non-ATPase 4)
- EDA2R (ectodysplasin A2 receptor)
- PPFIBP1 (PPFIB scaffold protein 1)
- GABBR2 (gamma-aminobutyric acid type B receptor subunit 2)
- REEP4 (receptor accessory protein 4)
- ARHGDIA (Rho GDP dissociation inhibitor alpha)
- DPM2 (dolichyl-phosphate mannosyltransferase subunit 2, regulatory)
- XK (X-linked Kx blood group antigen, Kell and VPS13A binding protein)
- H2BC8 (H2B clustered histone 8)
- IDH3G (isocitrate dehydrogenase (NAD(+)) 3 non-catalytic subunit gamma)
- IGHMBP2 (immunoglobulin mu DNA binding protein 2)
- PTPN21 (protein tyrosine phosphatase non-receptor type 21)
- HTR3A (5-hydroxytryptamine receptor 3A)
- ABCC5 (ATP binding cassette subfamily C member 5)
- CAST (calpastatin)
- FERMT2 (FERM domain containing kindlin 2)
- TFEB (transcription factor EB)
- RREB1 (ras responsive element binding protein 1)
- HAVCR1 (hepatitis A virus cellular receptor 1)
- C2CD2L (C2CD2 like)
- MEIS3P1 (Meis homeobox 3 pseudogene 1)
- NSUN6 (NOP2/Sun RNA methyltransferase 6)
- ANGEL2 (angel homolog 2)
- CCR9 (C-C motif chemokine receptor 9)
- RPL18 (ribosomal protein L18)
- PTCD1 (pentatricopeptide repeat domain 1)
- BAHCC1 (BAH domain and coiled-coil containing 1)
- SPINK2 (serine peptidase inhibitor Kazal type 2)
- FOXM1 (forkhead box M1)
- NRTN (neurturin)
- GGT1 (gamma-glutamyltransferase 1)
- NBR1 (NBR1 autophagy cargo receptor)
- PTGDR (prostaglandin D2 receptor)
- PTPRC (protein tyrosine phosphatase receptor type C)
- BICD2 (BICD cargo adaptor 2)
- ADAR (adenosine deaminase RNA specific)
- COPZ2 (coat protein complex I subunit zeta 2)
- DICER1 (dicer 1, ribonuclease III)
- DCPH1 (damage control phosphatase 1)
- GOLT1B (golgi transport 1B)
- TAPBPL (TAP binding protein like)
- TAX1BP1 (Tax1 binding protein 1)
- IER3 (immediate early response 3)
- RTN3 (reticulon 3)
- PCBD1 (pterin-4 alpha-carbinolamine dehydratase 1)
- AQP7 (aquaporin 7)
- MAP2K3 (mitogen-activated protein kinase kinase 3)
- ALG12 (ALG12 alpha-1,6-mannosyltransferase)
- ATP2C1 (ATPase secretory pathway Ca2+ transporting 1)
- CFH (complement factor H)
- CCND2 (cyclin D2)
- MPZL1 (myelin protein zero like 1)
- IDUA (alpha-L-iduronidase)
- RPA1 (replication protein A1)
- TCP11L1 (t-complex 11 like 1)
- KDM4A (lysine demethylase 4A)
- DBI (diazepam binding inhibitor, acyl-CoA binding protein)
- ALDH7A1 (aldehyde dehydrogenase 7 family member A1)
- LILRB3 (leukocyte immunoglobulin like receptor B3)
- IRF5 (interferon regulatory factor 5)
- ZXDB (zinc finger X-linked duplicated B)
- UBR7 (ubiquitin protein ligase E3 component n-recognin 7)
- COL4A3 (collagen type IV alpha 3 chain)
- SYNRG (synergin gamma)
- EI24 (EI24 autophagy associated transmembrane protein)
- WNT7A (Wnt family member 7A)
- IMPDH1 (inosine monophosphate dehydrogenase 1)
- COMMD8 (COMM domain containing 8)
- SMYD3 (SET and MYND domain containing 3)
- DTNA (dystrobrevin alpha)
- IL6ST (interleukin 6 cytokine family signal transducer)
- DNAJC6 (DnaJ heat shock protein family (Hsp40) member C6)
- YRDC (yrdC N6-threonylcarbamoyltransferase domain containing)
- MYCBP (MYC binding protein)
- KNG1 (kininogen 1)
- NOTCH1 (notch receptor 1)
- NFKBIB (NFKB inhibitor beta)
- GTPBP8 (GTP binding protein 8)
- PIP (prolactin induced protein)
- KCND3 (potassium voltage-gated channel subfamily D member 3)
- CDC42EP4 (CDC42 effector protein 4)

Down-regulated or lower (50):
ZNF821, BMP7, ELOC, CNTNAP1, ERLIN1, DNAL4, ATP6V0A2, CIDEB, GULP1, GORASP2, APEH, DENR, ZNF862, ADRB3, ADCY2, HADHA, FPGS, CHKA, ARHGAP25, GAP43, BAHD1, GOLGB1, ZSCAN18, HCG4B, NTRK2,
CACNB1, ILK, ATXN7L1, GCAT, CYLD, NXT1, ATP6V0E1, ATRX, ABCC8, CGREF1, BABAM2, DHRS2, BLK, PLXND1, CHST3, CMPK1, ZSCAN2, CEBPE, CIB2, TBC1D31, PPP2R5A, PVRIG, CPNE3, COL8A1, ZNF287
